CPC011 A549 6H-tomoxetine hydrochloride-10.0
Homo sapiens, Enrichr library LINCS L1000 Chem Pert

Set type: genes differentially expressed after treatment with a drug or compound
Resource: https://clue.io/

Up-regulated or higher (71):
- ABCE1 (ATP binding cassette subfamily E member 1)
- ACLY (ATP citrate lyase)
- ADAMTS13 (ADAM metallopeptidase with thrombospondin type 1 motif 13)
- ADCY1 (adenylate cyclase 1)
- ADK (adenosine kinase)
- ADRA1A (adrenoceptor alpha 1A)
- AGPAT1 (1-acylglycerol-3-phosphate O-acyltransferase 1)
- AMOT (angiomotin)
- APMAP (adipocyte plasma membrane associated protein)
- ARHGAP19 (Rho GTPase activating protein 19)
- ARID4B (AT-rich interaction domain 4B)
- ATOSB (atos homolog B)
- BEX4 (brain expressed X-linked 4)
- BIRC3 (baculoviral IAP repeat containing 3)
- BNIP3 (BCL2 interacting protein 3)
- CCNE2 (cyclin E2)
- CDKL3 (cyclin dependent kinase like 3)
- CLCN7 (Cl-/H+ antiporter 7)
- CMAS (cytidine monophosphate N-acetylneuraminic acid synthetase)
- COPS7B (COP9 signalosome subunit 7B)
- CTSE (cathepsin E)
- CTTN (cortactin)
- CUL9 (cullin 9)
- CYSLTR2 (cysteinyl leukotriene receptor 2)
- DLEC1 (DLEC1 cilia and flagella associated protein)
- DTX2 (deltex E3 ubiquitin ligase 2)
- EDEM1 (ER degradation enhancing alpha-mannosidase like protein 1)
- GFAP (glial fibrillary acidic protein)
- GNA15 (G protein subunit alpha 15)
- HLA-DRA (major histocompatibility complex, class II, DR alpha)
- HMOX1 (heme oxygenase 1)
- HNRNPL (heterogeneous nuclear ribonucleoprotein L)
- HUNK (hormonally up-regulated Neu-associated kinase)
- HUS1 (HUS1 checkpoint clamp component)
- ID3 (inhibitor of DNA binding 3)
- ID4 (inhibitor of DNA binding 4)
- IFT81 (intraflagellar transport 81)
- IGF1R (insulin like growth factor 1 receptor)
- ITGA2 (integrin subunit alpha 2)
- KLHL22 (kelch like family member 22)
- KLK13 (kallikrein related peptidase 13)
- LGR4 (leucine rich repeat containing G protein-coupled receptor 4)
- LHX1 (LIM homeobox 1)
- LMO4 (LIM domain only 4)
- LPAR2 (lysophosphatidic acid receptor 2)
- LRP3 (LDL receptor related protein 3)
- MARS1 (methionyl-tRNA synthetase 1)
- MICALL1 (MICAL like 1)
- MLN (motilin)
- NFATC4 (nuclear factor of activated T cells 4)
- NOS2 (nitric oxide synthase 2)
- NPRL3 (NPR3 like, GATOR1 complex subunit)
- NR3C1 (nuclear receptor subfamily 3 group C member 1)
- NR4A2 (nuclear receptor subfamily 4 group A member 2)
- NR4A3 (nuclear receptor subfamily 4 group A member 3)
- NRP1 (neuropilin 1)
- NTRK2 (neurotrophic receptor tyrosine kinase 2)
- NUDT21 (nudix hydrolase 21)
- OPA1 (OPA1 mitochondrial dynamin like GTPase)
- PDIA5 (protein disulfide isomerase family A member 5)
- PIGF (phosphatidylinositol glycan anchor biosynthesis class F)
- PPAN (peter pan homolog)
- PTMA (prothymosin alpha)
- SHTN1 (shootin 1)
- SLC27A3 (solute carrier family 27 member 3)
- SYNRG (synergin gamma)
- TBX2 (T-box transcription factor 2)
- TM4SF1 (transmembrane 4 L six family member 1)
- TMEM230 (transmembrane protein 230)
- TNFRSF25 (TNF receptor superfamily member 25)
- USP6NL (USP6 N-terminal like)

Down-regulated or lower (33):
- ABCC3 (ATP binding cassette subfamily C member 3)
- ACTG1 (actin gamma 1)
- ACTL7B (actin like 7B)
- AIMP2 (aminoacyl tRNA synthetase complex interacting multifunctional protein 2)
- ALDOB (aldolase, fructose-bisphosphate B)
- AMZ2 (archaelysin family metallopeptidase 2)
- AP3S2 (adaptor related protein complex 3 subunit sigma 2)
- APBB2 (amyloid beta precursor protein binding family B member 2)
- ASMT (acetylserotonin O-methyltransferase)
- BCAT1 (branched chain amino acid transaminase 1)
- BEND5 (BEN domain containing 5)
- BLOC1S1 (biogenesis of lysosomal organelles complex 1 subunit 1)
- C2 (complement C2)
- CALM1 (calmodulin 1)
- CASP10 (caspase 10)
- CCDC22 (CCC complex scaffolding subunit CCDC22)
- CDK13 (cyclin dependent kinase 13)
- CDV3 (CDV3 homolog)
- CEACAM1 (CEA cell adhesion molecule 1)
- CHD3 (chromodomain helicase DNA binding protein 3)
- DDX10 (DEAD-box helicase 10)
- DEPDC5 (DEP domain containing 5, GATOR1 subcomplex subunit)
- DSP (desmoplakin)
- ELAVL1 (ELAV like RNA binding protein 1)
- ELK4 (ETS transcription factor ELK4)
- EPB41L2 (erythrocyte membrane protein band 4.1 like 2)
- FMO2 (flavin containing dimethylaniline monoxygenase 2)
- GABRR2 (gamma-aminobutyric acid type A receptor subunit rho2)
- GATA4 (GATA binding protein 4)
- MAPKBP1 (mitogen-activated protein kinase binding protein 1)
- PGRMC1 (progesterone receptor membrane component 1)
- TNFRSF4 (TNF receptor superfamily member 4)
- UTP25 (UTP25 small subunit processome component)
